# midodrine-2087

Organism: Homo sapiens
Source: Harmonizome dataset CMAP Signatures of Differentially Expressed Genes for Small Molecules
Set type: small molecule perturbation
Association: gene-small molecule associations by differential expression of gene following small molecule perturbation
Measurement: gene expression by microarray

Increased expression (100):
REX1BD, WNK1, COQ7, BMP4, SLC4A4, SHFL, ZC3H3, METTL22, LHPP, KIFC3, SH3TC2, PPP1R15A, PCNX1, RPL13P5, PRPF38B, EDNRA, IL27RA, CDK16, SLC2A6, TMEM70, NPM3, VDR, DTX2P1-UPK3BP1-PMS2P11, NNT, RBM42,
HPS4, IQCE, SLC4A3, SGPL1, TTC38, CCL20, KRT17, ERN2, MON1B, PRSS8, ZNF552, ARHGEF12, BGLAP, SPHK2, BTN3A1, LIMS2, SAYSD1, CABIN1, TLN2, FZD1, NFATC1, OR7E47P, FZD7, DTX2, STOML1,
BCKDHB, TSPAN8, FAM13A, MYO1D, GPR19, HSD17B8, PIGQ, DHRS11, NMT2, KLK10, TMEM120B, TUSC3, PPP6R2, TFDP2, CDH1, RAPGEF5, IQSEC2, SIRT6, CACNG4, LRRC61, ZMIZ2, ALDH4A1, MFNG, ZNHIT2, CELSR2,
GRK2, FKBP10, GALNT14, WDR18, RBMS3, SMC1A, IGFBP5, GNA14, NT5DC3, LPCAT4, ADGRB2, HOOK1, ZNF710, CLN6, GGA2, FASTKD4, HABP4, PIDD1, RAB11FIP3, SHISAL1, PHF8, APP, TLE3, LIG3, SUGP1

Decreased expression (97):
NUP62CL HSPA1L SHARPIN LOC257152 GDAP1 CRYBA2 SYTL2 ZNF273 CD70 ZNF292 HMOX1 HPS6 NUBP2 PITPNM1 IFT54 GMEB1 CNGB3 MMACHC ELAVL2 PHKG2 FAM222B SPSB1 FAAP24 MACO1 P3H1
UBQLN4 VASH2 RHOC CMKLR2 FAM169A AP1S1 CCDC85C CTC1 SNORA21 XAB2 ABCB8 ZNF124 PRR15L EPPK1 CCNT1 ALPK1 MAFG IFIT2 NPDC1 SCYL2 TMEM260 GUSBP3 KCTD7 ATP10D GPRIN2
ZNF701 ADGRE2 CLSPN GAMT ZNF770 PHACTR4 ZNF580 SUZ12P1 CCDC9 KCTD20 DYNC1I1 ENTPD5 ZNF254 BBOF1 SCAI MAP9 PRR14L IL11RA BCAS4 CACNG1 IPPK TRAF6 PLXNA3 HIRA LMNB1
NCS1 MED15 EIF2S3 RIC8B MDFI TM7SF3 SREK1IP1 TNKS2 TNFSF13 DNAJC3 ALG3 RAB3A TTPAL TNS2 TBX19 MPP3 ALDH2 PARD6A TIMM50 KDM5C NT5M FAM50B
